AA-32-DP01_10uM
Homo sapiens, Harmonizome dataset NIBR DRUG-seq U2OS MoA Box Gene Expression Profiles

Dose=10uM, 1-(2,4-Dimethoxyphenyl)-3-(2,6-dimethylphenyl)-1-[6-[4-(4-methylpiperazin-1-yl)anilino]pyrimidin-4-yl]urea, SIK1 gene inhibitor targeting SIK2, SIK3, SIK1 (Novartis, 78357808)

Link: https://pubchem.ncbi.nlm.nih.gov/compound/78357808
Set type: drug perturbation
Association: gene-drug perturbation associations by differential expression of gene following drug perturbation
Measurement: gene expression by RNA-seq

Increased expression (321):
SPINK4, PCP4, KRT17, C11orf24, DNAJC12, S100A6, MT1E, ID3, AVPI1, RPS2, KANK4, SERF2, TMSB10, RHOB, NR4A3, CD63, TM4SF1, NNMT, LSAMP, CCND2, IL6, CSRP1, RPL19, KRT81, ISG15,
SYT4, MAGED2, INSL4, KCNG1, PTPRN, USH1C, DCBLD2, FTL, MAFK, FTH1, AKR1A1, BLVRB, HTR3A, RPL37, SOD2, ENO3, PRND, YIF1A, RAB32, NDUFB4, FKBP2, PSMB3, COX6A1, CNPY2, WWC1,
NR4A2, CD59, EEF1D, PPIB, ATP5IF1, PSME1, RACK1, STMN4, GPX4, CIAO2B, KRT5, PTP4A3, NME3, NOP53, CLU, SMOC1, RPL15, TMED3, C11orf86, B4GALT1, CITED2, GAS1, MS4A15, ECH1, LY6E,
UBE2QL1, COMMD3, TUBA1A, ATF4, ITM2C, VAT1, WLS, FSTL4, AURKAIP1, RPL4, RPL28, NR4A1, DBI, DUSP12, C8orf82, CEBPD, ADCY2, HDAC5, RPL26, SQSTM1, PFDN5, SEC13, ATP5ME, KDELR2, ABHD12,
ATP6V0B, FAHD2B, ERP29, HPCAL1, CUTA, NDUFAF3, STARD10, LAMTOR2, PSMB4, MIEN1, TMEM258, IFITM3, SRI, RPL29, ANTKMT, TIMP2, CREB5, VEGFB, GRAMD1B, RPL7A, CLMB, SELENOW, TMEM219, MZT2B, DDIT4,
OCIAD2, TMEM179B, CCNI, ARID5A, ORMDL2, LOC102724428, MCTP2, RPS24, ANO2, OLFM1, MT2A, SLC67A1, EFHD2, NANS, NDUFB11, MDH2, EIF1, ECI2, B4GALT2, SLC2A4RG, SFTPA2, MARVELD1, ATRAID, SELENOM, FOXO1,
CDKN1C, TSTD1, PSME2, UNC119, SNRPD2, XAGE1A, GM2A, HCFC1R1, TUBB2A, RNF181, ZNF395, BCAS4, TAF10, TSR3, SURF1, DAB2, CD276, TLE5, TMEM158, GABARAP, RPS25, MZT2A, GALNT12, LGALS3, TENT5A,
MGLL, COPE, CHLSN, HINT2, HTRA1, PDE10A, CYSTM1, CPA4, CLVS1, SSR2, S100A2, PSMB8, TMEM176A, GRHPR, HS1BP3, IL15, SYNGR2, XDH, RPL31, TAPBP, FAHD2A, MGST3, ETFB, ELF3, FAM177B,
TPT1, AGXT, ABLIM2, TPPP, B3GAT1, GPNMB, ATP5MC2, PRDX5, LRRC75A, FDPS, CHPF, KIF3C, CXXC1, RCAN2, FGF9, SSC4D, COX6B1, RAB31, BEST1, KIFC2, CTSL, PSMB1, SGSM1, PYCR1, COBL,
ADAMTS1, NDUFA6, UQCRQ, COX4I1, EMILIN2, PSMA5, MT1X, ISG20, RNASEK, SAT2, GRINA, PAPPA, TXNDC17, MRPL13, NDUFS8, MAP2K3, BTN3A2, ATP5PD, POMGNT2, SAMD4A, STUB1, GSTO1, RNFT2, FBN1, RPL22,
NME4, A2M, ERGIC3, RPL3, AKIP1, TRAPPC6A, RABAC1, UXT, RPS8, RNPEPL1, SLC35C1, PSMB9, MGAT4B, GLRX, GALNT2, PON2, TMBIM6, CCN5, DDOST, IFI27L2, IGFL2, EXTL3, EIF3K, CD9, SIPA1L1,
SEC61G, PEX39, GADD45GIP1, CTIF, S100A13, EIF3F, SORBS2, IGFBP5, PNKD, JDP2, WBP1, NQO1, TMTC1, ALKBH7, CCDC107, SSR4, NEFL, ALDH3B1, COMTD1, ACOT8, ZNF703, BLOC1S1, PGM2L1, TRIB3, SH2B1,
CCN3, MAGED1, PRKG1, MOGAT1, THEM6, MOSPD1, BEX3, RPL38, PEBP1, TMEM134, RIPOR2, ARL15, DLGAP4, ASB1, OAZ2, PIEZO2, IGFBP6, PCOLCE, LIMA1, RPSA, CPZ

Decreased expression (371):
MYEOV, CLPTM1L, PMEPA1, SERPINE1, ID1, TPM1, MRPL14, TGM2, REXO2, TAGLN, TNNI3, VPS72, KCNN4, FOXS1, CXCL14, TFDP1, CCN2, EIF6, PDXK, PPP1R13L, NF2, HNRNPD, PDLIM1, NDUFAF8, IER3,
LSM7, GADD45B, MFAP2, JPT1, UPP1, LOXL4, CENPM, DYSF, ANXA2, CCT7, CALM2, TGFBI, COTL1, CCND1, LFNG, FRMD6, UBE2C, CAV1, BOP1, TMSB4X, PRPF19, AP1M2, PDLIM7, ANXA8L1, SLC2A1,
KRT18, AMIGO2, DNAJC8, COL1A1, DNAJC5, EIF3B, HNRNPAB, BCAR1, EEF1A2, LOC112694756, TLN1, ENO1, FHL2, TINAGL1, SNRPB, RRM2, CAVIN1, HDGF, HSP90AB1, COX8A, TRPM2, TNNT2, SNRPA, DTYMK, HNRNPA2B1,
WNT11, GLS2, CD70, EIF5AL1, CLTA, HMGA1, SMG9, SLC29A1, MRPL30, RPL18, RPS3, SIVA1, KLK6, IPO4, HAPLN1, PTMA, AP2S1, MYH9, COL16A1, EIF3C, POLR2E, LOC102724023, PPM1G, SNRPC, ZNF404,
DNAJB1, PSMD8, CAPN2, GPX1, DENR, KRT8, MED10, HSPBP1, PPP2R1A, C6orf15, ATOX1, CLDN4, NTMT1, LMCD1, CLNS1A, NME1, MTFP1, SEMA7A, MCM3, SERBP1, RUVBL1, PFDN1, PCLO, CDCA4, BIRC7,
RPLP0, MMP2, XRCC6, ETV4, RANGAP1, HIRIP3, BMP4, MRPS34, RPS29, S100A10, RPS28, RBM8A, PUS1, UBA1, TACC3, PEA15, RNASEH1, FDXR, RHOBTB3, MICOS10, RNPS1, C1orf198, TIMM13, SNAPC1, RASGRF1,
ASL, FOXD1, SAFB, DNAJB2, MTG1, NXT1, LMNB2, MRPS11, CALB2, CNN2, TUBB, NPM3, MYL2, FUS, PPP4C, EZR, CSE1L, RARA, CCDC167, CCDC80, RRP36, PDGFC, CAPNS1, NT5DC2, RAN,
METRNL, SLC7A8, GTF3C5, URGCP-MRPS24, RPS16, HSPA8, OSBPL10, NES, SERTAD4, POLA2, ELAVL1, PLEK2, RPL22L1, CRYAB, RBM3, SERPINH1, ANAPC11, HNRNPDL, CENPF, PARK7, ESYT1, ZNF90, WNT6, FKBP4, CGB8,
WDR46, DCTPP1, SPNS1, BIRC5, SF3B5, MTHFD1, ANP32B, MAGEA4, ECHS1, SERTAD1, ATP5MC1, DBNL, ABCC3, FASN, CRIP2, MTCH1, RRP7A, RPS27L, MCM7, KCNMA1, PARVA, MTLN, PSMC3, PACSIN3, TOP2A,
LACTB, SF3B4, NUP62, TOMM34, PDZD2, PFKP, CCNB2, CDCA8, ACOT7, UNC13D, MYL6, TOMM40, KEAP1, SNRPG, NPPB, POTEF, PPP1CA, RFLNB, MED24, SZRD1, SHC1, CDC123, VCP, PRPF8, KIF20A,
HNRNPC, APOBEC3B, WDR18, NOL12, SCX, SKA1, HMGB2, ABHD14A-ACY1, CYTH3, AFG3L2, PCBP1, SPTB, PES1, ANP32E, CMTM3, MCM5, PLAC9, PKMYT1, RPL34, RRP1B, AIFM2, TCP11L1, PLEKHG3, MELK, MRPL12,
MRPS7, DNMT1, GINS2, FBL, FOXP1, RPS5, WNT5B, SUMO2, TANK, MRPL49, TIMCC, THOP1, FLNA, ASXL1, TRIM16, TUFT1, TLN2, PMF1-BGLAP, BMS1, UQCC3, NCAPH2, EIF2S1, ZXDB, PTCD1, PDRG1,
IDH3B, GPN2, MFSD2B, PRPF31, TRAP1, GNG5, HNRNPA1, NONO, RPS14, MAP7D1, SUPT16H, CIRBP, RPL39, ARHGEF40, RNF187, AURKA, TBCD, ACTN1, RTF2, PGRMC2, TAFA5, PPIF, MICAL2, HPS4, CREB3L1,
DNAJA1, PCSK7, CNIH3, TRIP10, KTN1, SLC25A26, SMC1A, NPM1, APEX1, CCNE1, PDLIM2, ITGB5, MKS1, MRTFA, LTBP3, LIMS1, TXNRD2, GPATCH4, NDUFA9, PCLAF, FASTKD4, SHCBP1, EPHA2, PTK7, SHB,
UBL4A, PKM, DNAJC9, NCOR2, AXL, CSK, RAD9A, KIF5B, TGFB2, PGAM4, PIH1D1, FTSJ1, MDFI, EPHB3, C19orf25, SPANXB1, MAGEA8, POLR1A, EBNA1BP2, SMCO4, KRT10
